Organism: Homo sapiens
Source: Harmonizome dataset CM4AI KOLF21J CRISPRi Gene Perturbation Atlas
Set type: gene perturbation
Association: gene-gene perturbation associations by differential expression of gene A following perturbation of gene B
Measurement: gene expression by RNA-seq

Increased expression (283):
PTCRA, CCER2, GPR33, PGR, SOSTDC1, GPR68, PSTPIP1, TP63, B4GALNT1, SULT1A3, CCL5, TSGA10IP, PROC, FAM107A, TACSTD2, THEM5, NPFFR1, NLRP7, GCNT3, LRRC43, MYO16, H2BC26, SLC4A9, CIROZ, CCDC38,
ODAD1, SLC25A34, TWIST1, KLHL32, C3orf49, ADGRE3, ST8SIA3, NR1H4, SLC26A1, SLC6A1, LIPH, FAM187B, TNFRSF13B, COX4I2, ZNF98, CYP26C1, SLC6A18, COL7A1, RASL10A, TNFRSF13C, RAET1E, AKAP14, SDR9C7, GPR20, ADAD2,
LGALS2, TNIP3, UNC45B, C1orf146, MS4A15, SETSIP, ATOH1, FCRL5, ASB12, SLC25A45, OR8A1, ADRB2, OR2A42, PCDHB9, SLC35G5, HES7, LRRC63, PKD1L1, SPDYE4, AVP, COXFA4L2, TRPC7, FRG2C, KRT80, FMO2,
APOBEC3H, LY6H, KCND3, TBX10, CSAG1, C4orf50, MOV10L1, AVPR1A, STING1, LRRC8C-DT, CSP2, INSYN1, H3C14, SERTM2, ARMH2, UBE2L5, CFAP206, CRACDL, GPRASP3, DERPC, ABCB11, ARMC12, LCAT, ZNF280A, TFPI,
PRB4, OAS3, SECTM1, ACOT1, ATP13A5, OR2A7, LOC390937, BPIFA2, POLR2J2, NHLRC4, ARHGAP15, TARM1, BLNK, MTMR11, S100G, CCR4, GJD2, GLP2R, ESR1, PDE1B, ADGRG1, ERAS, CDC20B, NUPR1, CARD6,
ABCA13, POU3F2, MCCD1, PAQR6, OR8D4, PATE2, RHAG, THBD, CHAD, TRPM1, GALNT15, LAT2, CLCNKB, KLK5, SUCNR1, CCDC27, IL36R, THTPA, KCNK7, GFI1B, GET4, DGCR6, IL21R, OAZ3, GP1BB,
PLET1, MBOAT4, NGB, BMX, ERMN, SERINC4, F2RL2, KMO, SPEF1, SLC28A1, RASA4, CYGB, DSPP, EXD1, ADCY4, EBI3, FAM81B, LAMB4, CCNA1, CNR2, OR52N2, OR52N4, PMCH, EPHB3, ITIH2,
BCL2A1, HMX2, R3HDML, PITX2, MAGEA12, XCR1, DUSP26, IL33, ZGLP1, LANCL3, TMEM88, SCNN1D, C5orf46, MOG, RBBP8NL, PRH2, LPA, CCNL2, TRIM72, RARS2, RBM11, GID8, TYSND1, TMEM161B, ZNF608,
UVSSA, STK17B, TRAK2, PCED1B, EMID1, DCUN1D4, BPTF, PTPRS, MRPL41, PLEKHO1, B3GALT2, CLEC5A, YBX3, COL13A1, WHR1, ATP5ME, WDR91, SDF2, TSACC, SLC25A17, GLRX5, ANK2, FEZ2, GPKOW, FAT2,
DIAPH2, WDR88, CENPP, PLXNB2, LTB4R, PRKD3, WNK2, ANKRD39, MRPS16, CRIP1, KASH5, PLXNA2, KCTD2, GPX2, GPR27, GRID1, RIN1, LECT2, NRK, PRKAG1, IFT74, LPXN, POLDIP2, VAT1L, FBXO5,
DHCR7, REX1BD, RPGRIP1L, RARB, NPEPPS, GOLGA1, TSPAN4, ZMAT3, SPPL3, HAGHL, RAB5C, C5orf24, EMC3, IRF1, SDCCAG8, NDC1, TAF1B, EPS15L1, FAM50A, FBXO25, CDK2AP2, TP53RK, EFL1, ATF7IP, WIPF1,
BUD31, VPS4A, RHOBTB2, LAMC1, CPNE1, CDC42EP2, ARMC2, STN1

Decreased expression (125):
- STOML1 (stomatin like 1)
- AP5S1 (adaptor related protein complex 5 subunit sigma 1)
- PTX3 (pentraxin 3)
- LMNTD2 (lamin tail domain containing 2)
- C2orf80 (chromosome 2 open reading frame 80)
- DDTL (D-dopachrome tautomerase like)
- CNDP1 (carnosine dipeptidase 1)
- NHLRC1 (NHL repeat containing E3 ubiquitin protein ligase 1)
- MS4A12 (membrane spanning 4-domains A12)
- PGM5 (phosphoglucomutase 5)
- CD70 (CD70 molecule)
- REP15 (RAB15 effector protein)
- CMKLR1 (chemerin chemokine-like receptor 1)
- GJA9 (gap junction protein alpha 9)
- ADPRH (ADP-ribosylarginine hydrolase)
- IGFL3 (IGF like family member 3)
- JRKL (JRK like)
- C1QL3 (complement C1q like 3)
- UPK3A (uroplakin 3A)
- CCDC121 (coiled-coil domain containing 121)
- GABRA1 (gamma-aminobutyric acid type A receptor subunit alpha1)
- GJD3 (gap junction protein delta 3)
- MOGAT3 (monoacylglycerol O-acyltransferase 3)
- GLIPR1L2 (GLIPR1 like 2)
- LRRC32 (leucine rich repeat containing 32)
- IGSF22 (immunoglobulin superfamily member 22)
- AKNAD1 (AKNA domain containing 1)
- SMIM43 (small integral membrane protein 43)
- PLAAT4 (phospholipase A and acyltransferase 4)
- TPTE2 (transmembrane phosphoinositide 3-phosphatase and tensin homolog 2)
- C20orf204 (chromosome 20 open reading frame 204)
- PNMA8C (PNMA family member 8C)
- KLHDC8A (kelch domain containing 8A)
- EVI2A (ecotropic viral integration site 2A)
- ERICH6 (glutamate rich 6)
- CTF1 (cardiotrophin 1)
- MMP3 (matrix metallopeptidase 3)
- SSC5D (scavenger receptor cysteine rich family member with 5 domains)
- LRP12 (LDL receptor related protein 12)
- RNASEH2A (ribonuclease H2 subunit A)
- TNFRSF10D (TNF receptor superfamily member 10d)
- KANK3 (KN motif and ankyrin repeat domains 3)
- CMYA5 (cardiomyopathy associated 5)
- SLC2A14 (solute carrier family 2 member 14)
- FKBP14 (FKBP prolyl isomerase 14)
- MYH11 (myosin heavy chain 11)
- RBM17 (RNA binding motif protein 17)
- FADD (Fas associated via death domain)
- ADCK2 (aarF domain containing kinase 2)
- COL25A1 (collagen type XXV alpha 1 chain)
- PAK3 (p21 (RAC1) activated kinase 3)
- CNTROB (centrobin, centriole duplication and spindle assembly protein)
- ZNF616 (zinc finger protein 616)
- POLL (DNA polymerase lambda)
- TIMM13 (translocase of inner mitochondrial membrane 13)
- TUSC3 (tumor suppressor candidate 3)
- CLVS1 (clavesin 1)
- TTC33 (tetratricopeptide repeat domain 33)
- ZNF548 (zinc finger protein 548)
- C3orf62 (chromosome 3 open reading frame 62)
- FLNC (filamin C)
- UCMA (upper zone of growth plate and cartilage matrix associated)
- NLRP2 (NLR family pyrin domain containing 2)
- EIF2D (eukaryotic translation initiation factor 2D)
- FBN3 (fibrillin 3)
- EHBP1 (EH domain binding protein 1)
- SOCS5 (suppressor of cytokine signaling 5)
- PPP3CC (protein phosphatase 3 catalytic subunit gamma)
- PTPRA (protein tyrosine phosphatase receptor type A)
- TRPC5 (transient receptor potential cation channel subfamily C member 5)
- ADO (2-aminoethanethiol dioxygenase)
- ZNF180 (zinc finger protein 180)
- TWIST2 (twist family bHLH transcription factor 2)
- MED22 (mediator complex subunit 22)
- SHLD2 (shieldin complex subunit 2)
- MKI67 (marker of proliferation Ki-67)
- GON7 (GON7 subunit of KEOPS complex)
- HMOX1 (heme oxygenase 1)
- ZNF341 (zinc finger protein 341)
- SPATA2L (spermatogenesis associated 2 like)
- NMT1 (N-myristoyltransferase 1)
- UGGT2 (UDP-glucose glycoprotein glucosyltransferase 2)
- TMEM97 (transmembrane protein 97)
- MTMR9 (myotubularin related protein 9)
- LPCAT3 (lysophosphatidylcholine acyltransferase 3)
- TMSB15C (thymosin beta 15C)
- NCR3LG1 (natural killer cell cytotoxicity receptor 3 ligand 1)
- EOLA2 (endothelium and lymphocyte associated ASCH domain 2)
- ACSL1 (acyl-CoA synthetase long chain family member 1)
- ERF (ETS2 repressor factor)
- ENO3 (enolase 3)
- ZC3H11A (zinc finger CCCH-type containing 11A)
- ZNF570 (zinc finger protein 570)
- NELFB (negative elongation factor complex member B)
- TPX2 (TPX2 microtubule nucleation factor)
- ZBTB22 (zinc finger and BTB domain containing 22)
- SLC16A12 (solute carrier family 16 member 12)
- PROS1 (protein S)
- FAM163B (family with sequence similarity 163 member B)
- ISOC2 (isochorismatase domain containing 2)
- DTNB (dystrobrevin beta)
- PPFIBP2 (PPFIB scaffold protein 2)
- FBXO28 (F-box protein 28)
- TBC1D9B (TBC1 domain family member 9B)
- NCALD (neurocalcin delta)
- TGS1 (trimethylguanosine synthase 1)
- ADGRB2 (adhesion G protein-coupled receptor B2)
- ENPP2 (ectonucleotide pyrophosphatase/phosphodiesterase 2)
- DPF2 (double PHD fingers 2)
- TMEM26 (transmembrane protein 26)
- CEP70 (centrosomal protein 70)
- TBC1D32 (TBC1 domain family member 32)
- NUDT2 (nudix hydrolase 2)
- ABHD16A (abhydrolase domain containing 16A, phospholipase)
- NCBP1 (nuclear cap binding protein subunit 1)
- TLE3 (TLE family member 3, transcriptional corepressor)
- RANBP6 (RAN binding protein 6)
- PPIC (peptidylprolyl isomerase C)
- ACAT2 (acetyl-CoA acetyltransferase 2)
- HSBP1L1 (heat shock factor binding protein 1 like 1)
- KIAA1614 (KIAA1614)
- HPCAL4 (hippocalcin like 4)
- P3H3 (prolyl 3-hydroxylase 3)
- TTC21B (tetratricopeptide repeat domain 21B)
- POMGNT2 (protein O-linked mannose N-acetylglucosaminyltransferase 2 (beta 1,4-))

Set: CALHM6
calcium homeostasis modulator family member 6 (NCBI Entrez Gene Database, 441168)
